in situ carcinoma DOID-8719 mouse GSE64756 sample 655
Mus musculus, Enrichr library Disease Perturbations from GEO

Study: GSE64756
Set type: genes differentially expressed in disease samples or models against controls
Resource: http://www.ncbi.nlm.nih.gov/geo/

Up-regulated or higher (353):
5830408B19Rik, Abcb1a, Ablim3, Acot10, Acsbg1, Ada, Adam8, Adamts1, Add2, Aif1, Ajuba, Akr1b8, Ank, Ankrd50, Antxr2, Anxa3, Aplnr, Apobr, Apoe, Aqp1, Areg, Arg1, Arhgap11a, Arl4c, Armcx2,
Atp23, Atp6v0d2, Avpi1, AW112010, BC028528, BC100530, Bcl2a1a, Bcl2l15, Bex1, Bex3, Bhlhb9, Bhlhe40, Birc5, Bok, Bub1, C1qa, C1qb, C77370, Ca13, Calcb, Capn2, Capsl, Carhsp1, Casp12, Cbr3,
Ccna2, Ccnb2, Ccnd1, Cd53, Cdc20, Cdc25b, Cdc42ep1, Cdca5, Cdca8, Cdk1, Cdkn2a, Cebpb, Celf4, Celsr1, Cenpe, Cerk, Chdh, Cks1b, Cldn3, Clec4n, Clic6, Cnn2, Col17a1, Col4a1, Col4a2,
Col7a1, Cotl1, Crisp1, Csf2rb2, Csrp1, Csrp2, Csta1, Ctla2a, Ctla2b, Ctss, Cttnbp2nl, Cwh43, Cxcl2, Cxcl3, Cxcl5, Cysltr1, D17H6S56E-5, Dapl1, Ddit4, Dhrs1, Dkk2, Dkk3, Dram1, Dse, Dusp14,
Dusp6, E2f7, Ect2, Eeig2, Egr1, Eif2ak2, Ell2, Emcn, Eml2, Ereg, Esco2, Etv1, Eva1a, Eya2, F3, Fads2b, Fam111a, Fam167a, Fam3b, Fam43a, Fam89a, Fblim1, Fbp1, Fes, Flna,
Fxyd5, Gapdh, Gatm, Gbp2b, Gkn1, Gkn3, Glul, Gm11545, Gmnn, Gna15, Gnai1, Gnb2, Gpc1, Gpihbp1, Gpx2, Gramd4, Gsta1, H19, H2-Aa, H2-Ab1, H2-Eb1, H2ac23, H2bc13, H60c, Has3,
Haspin, Hbegf, Heph, Hk2, Hmga2, Hmgb1l, Hmgcll1, Hmgn2-ps1, Hspa1a, Id1, Ier2, Ier3, Iffo2, Ifi202b, Ifi27, Ifi44, Ifit1, Ifitm1, Ifitm3, Igf2, Igfbp3, Il1a, Il1b, Il33, Iqschfp,
Isg15, Isl1, Jpt2, Jun, Kctd12b, Kitl, Klf16, Klhl42, Klhl6, Krt14, Krt15, Krt23, Krt6a, Lipk, Lipm, Lix1, Lmnb1, Lsm2, Ltf, Ly6c1, Lypd5, Magea9, Mamdc2, Map7d1, Mcm6,
Mcpt1, Mcpt2, Med21, Mex3b, Mfge8, Midn, Mir100hg, Mki67, Mkrn2os, Mlkl, Mmp13, Mmp7, Morc4, Mpst, Msn, Mx1, Ncapg, Net1, Nit2, Nlrp10, Noct, Nptx1, Nrp1, Nupr1, Oas1a,
Oasl1, Id3, P2ry6, P4ha2, Padi1, Padi3, Paox, Papss1, Parp8, Pbk, Pfdn6, Phlda3, Pinlyp, Pitx1, Pkp3, Plac8, Plscr1, Plvap, Pmaip1, Pnp2, Pold2, Ppbp, Ppic, Ppp1r18, Prc1,
Prex1, Prl2c2, Prl8a2, Prmt1, Psmb10, Psme2, Pstpip1, Ptges, Ptgs2, Rab27a, Rab32, Rab38, Rac3, Ramp3, Ranbp1, Rasl10a, Rbm45, Rdx, Relb, Rflnb, Rgcc, Rgs10, Rhoc, Rin2, Rnd3,
Rnf186, Rras, Rrm2, S100a14, S100a8, S100a9, S100g, Samd12, Selenom, Serpina1a, Serpine2, Sfr1, Sgms2, Spp1, Sh2d5, Slc16a9, Slc25a10, Gda, Slc39a4, Slc45a3, Slc4a7, Slfn10, Slfn2, Slitrk6, Smc4,
Smtn, Sncg, Xdh, Sox2, Sox9, Spred3, Sprr2d, Sprr2f, Stab1, Stfa3, Stx19, Swi5, Syce2, Tango6, Tceal1, Tceal8, Tceal9, Tenm4, Tex11, Tgif1, Tgm1, Tinag, Tk1, Tlcd3a, Tmem204,
Tmem45a, Tmigd1, Tnfaip8l1, Tnfrsf12a, Tnfrsf23, Tnfsf9, Tns4, Trim2, Trim59, Tspan1, Tspan2, Ttc23, Ttc36, Ubd, Ube2c, Uhrf1, Unc119, Upk3bl, Upp1, Vav3, Vnn1, Vwf, Wwp1, Xaf1, Xist,
Rad51, Zbtb12, Zfp146

Down-regulated or lower (246):
Rln1, Upk1a, Ddx43, Rian, 2610027K06Rik, A930013F10Rik, Septin4, BC016579, AI448005, Scnn1b, Cspg5, 4930426D05Rik, Prrg3, Kcnj15, AI956758, Tbx1, Bhmt2, Adgrf4, Prg4, Rbp4, Nrros, Eif2s3y, Dkkl1, Bmp8a, 7030407O06Rik,
Uty, Elovl4, Krt12, Ogn, Gpm6a, Insig1, Kdm5d, Sema4g, 4933406C10Rik, Rarres2, Saa3, Dpt, D5Ertd505e, Dmgdh, Ifi211, Ano4, Fndc10, Rsph4a, Bcap29, 5031426D15Rik, Adh7, Flvcr2, Acot1, Gm32819, Iqank1,
BB211804, LOC100504841, Gm6860, Slc47a1, Wscd2, Tmod4, Mkrn3, Eaf2, Jchain, BC026600, Rgs11, Emid1, Bmp2, Bglap2, Cyp4f15, Hba-a2, Actg2, Syt14, 2700022O18RIK, Slc46a3, A630057N01Rik, A930026B05Rik, Tbc1d32, Glb1l2, 4831440E17Rik,
C230076A16Rik, Klhl14, Gldc, Smoc1, Xlr4c, Krt20, 6030422H21Rik, Xlr3b, C030014I23Rik, Rbm20, Igfbp6, Atl1, GM19913, Gstm4, Retnla, Gpld1, Elovl6, 2310035P21Rik, Smim5, Catspere2, Ikzf3, Fmo5, Ddx3y, Slc5a1, 1810019D21Rik,
Amn, 1110006E14RIK, Ace2, 9630019E01Rik, 5330406M23Rik, Dcn, Slc16a12, 3110053B16Rik, Cldn8, AI594671, Wfdc15b, Tm7sf2, LOC664787, Cntnap2, B830012L14Rik, Tspan6, Pigh, LOC100505161, Aldh3a1, Uchl1, Susd4, Pak3, Nxpe4, Slc9a2, Aasdh,
Galnt16, Snhg11, Spag1, Txndc16, Ankrd46, Adcy9, Gm2897, Gm4076, Gjb6, B430316J06Rik, Mndal, Ang3, Srpx2, Prodh, 5033425G24Rik, Daglb, Cyp1a1, Tagln, Paqr3, Cxcl14, Fancb, Exph5, Upk2, Esyt3, Zfp783,
Scube2, Acer2, Zbed5-ps, Serpina3n, Adgrd1, Slc10a4-ps, Cds1, 2210039B01Rik, Slc35g1, Flrt3, 5730416O20RIK, Ctns, D530037H12Rik, Fras1, Cpm, Elfn1, Lce1c, Sptlc3, Htr4, Slc25a48, Cavin2, Tmprss11a, AI506816, C230085N15Rik, Ldlrad3,
Plekhd1, Upk3a, GM19858, Nckap5, Degs2, Gm16489, 2810043O03Rik, Il18r1, Plce1, AA407881, Aox1, Rtn4rl1, Slc60a1, 4432414F05Rik, Msmo1, Meg3, 6720462K09Rik, Abca5, Hacd2, LOC100503186, C030014O09Rik, Fhl1, Hpgd, Myl6b, Igfbp2,
D130062J21Rik, Ark2n, Ccdc62, B930025B16Rik, Scnn1g, Tenm3, AU015536, Egfl6, AW050198, Fut9, 2010109K09Rik, Gt(ROSA)26Sor, Ttr, Tstd1, Klk8, Mia2, Mttp, Mertk, Zfp982, AA386476, Tspan13, Entpd3, Ildr2, 9630009C16, Grik3,
9430051O21Rik, Sdr42e1, E430014B02Rik, Kcnma1, Rdh14, Unc13c, Adh1, Rnf150, Pdk4, Cd200r3, Sytl2, Igkv6-23, Hsd17b2, Serping1, Slc44a3, Paqr6, Lpar3, Tmem64, 5830407P18Rik, Slc9a7, Gm6297
